Silenced gene: B3GAT3
Species: Homo sapiens
Database: CM4AI KOLF21J CRISPRi Gene Perturbation Atlas, Harmonizome

Up-regulated genes (259):
CCL5, STRIT1, CPA2, TM4SF1, CXCL1, ZNF366, SPRR2A, FBXO40, RHOD, SPDEF, FAM237A, SIGLEC7, ATRAID, GRAPL, UNC13C, KRT15, FOXP3, RBBP8, ZC3H11B, CLCNKA, ALOXE3, PGM5, SLC35F6, BSX, SYT2,
CEACAM5, ZSCAN23, ERFE, LHX2, ADAMTSL2, GATA2, CLPS, SLCO1C1, SPINK9, ZNF492, TDO2, ITPRID2, PLA2G4D, DESI2, CHMP6, LOC124903233, DEFB107B, DTNB, AFTPH, KCNF1, SPANXN3, BDP1, FAM180B, EXOC3L4, NRGN,
LRRC63, MAG, UBA5, SERPINE1, H4C14, PCDHB11, DTX2, EFHD1, SPINK13, C2orf78, GSTA1, PAX8, AKR1C2, DCTN2, NAT16, WNT16, LDB2, ACRBP, MRGPRX3, CYP4F12, OR1A1, OR52N4, CABP7, CSRP3, IL13,
ZNF726, QRFP, VCAN, STK38L, UTRN, USP20, CD34, MAP2K1, STAB1, SGSM2, WDR97, CLC, ADAM18, YKT6, SIX6, PATE1, KRT222, FAM187B, GLT1D1, LONP1, WFDC1, OVOL3, POTEM, NT5E, TRPM5,
GALP, DBX2, SMYD1, CCSER1, STIP1, SHCBP1L, SEMA3C, SOWAHB, ACTL6A, SLC4A1, OR7A10, ZNF211, HSPB6, SMIM31, EFR3B, TMPRSS6, SLC39A9, TMEM175, RNASE11, SULT6B1, HLA-DQB2, ACMSD, BANF2, CIMIP3, FUT6,
RAET1E, FNIP1, ENPP6, SPATS2L, DUSP19, GDF10, PATE4, TYROBP, DEPDC5, EGFL6, AKR1B15, RAD51AP2, PLAAT2, SLC25A14, DDX46, NCKAP1L, TMEM132D, SLC22A13, EZHIP, EDAR, APLP2, PTGS2, BRCA1, BSPH1, DMRT1,
H3C3, PNLIPRP1, TUBB1, CBX5, CSF1R, ACKR5, HAO2, ZNF516, BLM, PADI4, HPR, CDK14, ESAM, CEACAM20, IL22RA1, CRTAM, AQP4, SLC6A19, TEKT2, MTMR2, ADGRL3, CDCA3, CCN6, FAM177B, IMPG1,
AGXT2, LRRC46, ARMCX5-GPRASP2, MEIS3, MEGF11, AZIN2, ACSM1, ZFAT, MPPED2, CXXC4, XPO5, MGP, IFIT1B, NEU4, GPR137C, TRIM31, LRRC31, SLC22A16, NXPH3, GRAP, TENM2, CCND2, SPEF1, ROPN1L, SP5,
BCL2L15, MUC5B, ACVRL1, CHMP1B, INSRR, RSPO1, AHCYL2, GDF9, DUSP8, PPP1R3C, MYZAP, RS1, MB, MTNR1B, GYPB, TXNDC8, PLXDC2, PNPLA7, ANO5, EBLN1, TMEM275, SLC26A4, PRSS55, WFDC13, DCT,
GTF2IRD2, TRAF3, ZNF639, DPY19L2, CCDC187, TNFRSF14, PADI1, HCRTR2, PCK2, TNIK, FAM90A11, SNU13, MAN2A1, SPDYE9, GPR75, ALG10B, ZNF717, CFHR3, OR10A2, KCNK3, KHDC3L, NRN1, ATXN2L, EPO, GPD1L,
TRIM55, IQSEC1, ITGAM, SMPX, GPR17, SLFN12L, PRPF40B, APOC2, DNTTIP1
